Set: RAF-265
Species: Homo sapiens
Database: Enrichr library LINCS L1000 Chem Pert Consensus Sigs
Set type: genes differentially expressed after treatment with a drug or compound
Resource: https://maayanlab.cloud/sigcom-lincs/#/Download

Up-regulated or higher (234):
CA2 ARHGEF2 EEF1E1 CHMP4A SLC25A6 LAMP3 GALNT12 CEMIP PLPP2 SLC43A1 SLC38A1 DPH5 SMCO4 ZFAND1 RHOBTB3 TOX CRISP3 TP53 FLG HERPUD1 FBXW4 MRPS18B JCHAIN TSC22D3 ESRP1
IFIT3 TMEM268 LY96 OGT RGCC SULF1 HDDC2 DMAC2L IDO1 LONP1 SYBU RNF187 AVPI1 UPP1 DDIT3 VAT1 SLC31A1 EVI2A ATF3 SET ERP29 COL3A1 SHMT2 TARBP1 SQSTM1
EPHX1 INHBE LPAR1 ASS1 GREM1 RPS17 DNAJB9 MLPH SLC1A5 IFRD1 SLC4A4 TCN1 HSPA13 PDGFA TCEA1 EXOSC8 GDF15 SLC7A11 CSTA SH3YL1 SLC39A14 ITGBL1 BEX3 BLVRB DDIT4
ZCCHC8 PITX1 CCPG1 LARP1 POSTN SLAMF7 PBLD GHITM OAZ1 RBM34 NGRN TFF3 GPX2 BCAT1 DNAJC12 VEGFA STC2 EIF5 COL11A1 CEBPB SEL1L KRCC1 ID1 HMOX1 PSMG1
PFDN4 APOL6 PCK2 CANX CBS LRRC8D CLEC5A SLC3A2 MID1IP1 TGIF1 GSE1 DCN ATF5 XPOT CCNB1IP1 ALDH6A1 ERBIN RSL1D1 RAP1GAP CALB1 RCAN1 SLC6A9 NMRK1 RCN1 RPS6KA2
LMO4 TST SPG11 NQO2 NQO1 RGS1 SIRT5 LARP6 SLC25A37 EEIG1 TPBG REG1A R3HDM2 DNAJA3 CTH PTX3 IFITM1 PYCR1 RSL24D1 DMBT1 GOT1 CEBPG GMDS PDZK1IP1 TM6SF1
SYT1 GTPBP2 APEX1 AKR1C3 ACTA2 COLGALT2 HSPA9 MORC4 KBTBD11 TXNRD1 SLC1A4 ALDH2 XBP1 AUTS2 CIRBP NR4A2 NTRK2 CHAC1 FGF2 ALDH3A1 TBL1X TRIB3 ABCC3 FKBP11 CLIC4
EIF2S2 MME PMAIP1 HAUS4 DDR2 AKR1B10 SLC7A5 ZNF146 FTH1 COL1A2 HAPLN1 CD55 CREB3L1 ADO MTHFD2 SNAP25 AIMP2 ACAN COX7A2L S100P ATP2B1 NUPR1 ALOX5 AGA EIF4EBP1
MOCOS PDE4DIP CEACAM6 HAX1 PSPH PGD ECI1 LOX SLC38A2 POU2AF1 POPDC3 SLC7A1 GFPT1 PHGDH NFE2L1 ASNS CYTIP SEMA5A ALDH5A1 THBS2 TIMM9 TNFAIP6 ATF4 PSAT1 GRB10
TPD52L1 LSM5 GCLM GREM2 SELENBP1 ALAS2 CXCL12 ANK2 TMEM267

Down-regulated or lower (244):
ACSL3, ACTN4, ADGRA3, ALDOC, ALOX15B, ANGPTL4, APMAP, ARHGDIB, ARHGEF3, ARL6IP5, ASB9, ASPM, ATP1B3, AURKA, BAG3, BIRC5, BMP2, BST2, BUB1, C7, CALD1, CAPZB, CASP10, CAV1, CAVIN1,
CCDC88A, CCL20, CCN2, CCND2, CCND3, CD200, CD70, CD9, CDC20, CDC42, CDC42EP4, CEMIP2, CES1, CETN2, CGA, CKB, CKS2, CLCA2, CLIC3, CLU, COBL, COL4A1, COL4A2, COL4A5, COL4A6,
COX16, CPM, CSRP2, CTSC, CTSV, CTSZ, CYP51A1, DDX39A, DHCR7, DHRS2, DIO2, DLGAP5, DMD, DNAJA1, DNM1L, DRC9, EBP, EFHD2, EFNA1, EGLN1, EIF4G1, ELK3, EMP3, ENC1, ERG28,
F2R, F2RL1, FABP7, FADS2, FAM3C, FASN, FASTKD5, FDPS, FEN1, FGFR3, FHL1, FILIP1L, FN1, FUCA1, FXYD6, GEM, GLA, GLIPR1, GNAS, GPRC5A, GPRC5B, GPX3, GRB14, GSTM3, GYS1,
HMGCR, HMGCS1, HMMR, HOPX, HPGD, HSPA1A, HSPB1, HSPB8, HSPH1, IDI1, IGF2BP3, IGSF3, IL18, IL32, INSIG1, IP6K2, IVL, JMJD6, JUND, KCTD12, KIF14, KIF20A, KIT, KLK11, KPNA2,
LAMB1, LAMP5, LAPTM5, LGALS1, LGR4, LIMS1, LIPG, LPIN1, LPL, LRP4, LYPD3, MAGEA1, MAGEA12, MAP7, MAP7D1, MBD2, MBOAT7, MCAM, MEF2C, MICA, MMD, MMP10, MPZL2, MS4A6A, MSMO1,
NAA15, NECTIN2, NFIB, NOTCH2, NPTX2, NR2F2, NSDHL, NT5DC2, NTAN1, OPN3, P4HA2, PALLD, PCP4, PDLIM3, PEG3, PERP, PGC, PLA2G2A, PLAT, PLOD2, PLTP, PNMA8A, PPP2R1B, PRAME, PRMT1,
PROCR, PSMD1, PSME4, PTHLH, RDX, REEP1, RFX5, RGS2, RHOB, RRBP1, RRM2, S100A10, S100A4, S100A8, SC5D, SDC2, SELENOP, SFRP1, SHCBP1, SLC15A2, SMARCA1, SMTN, SNRNP70, SORBS1, SPARCL1,
SPINK2, SPRR1B, SQLE, SRC, SRI, SRRT, ST6GAL1, STMN1, STX12, TAGLN2, TBC1D1, TCF4, TFPI, TGFB1, TGM2, TIMP3, TKTL1, TM4SF1, TMEM51, TMEM97, TMT1A, TNFAIP3, TNFSF10, TRAPPC3, TRIP13,
TSC22D2, TSPAN13, TUBA1A, TUBA3D, TUBA4A, TUBB3, TUBB4B, UBE2S, UPK1B, VAMP8, VAV3, VCL, WASL, WWTR1, ZBED2, ZNF185, ZNF274, ZNF432, ZYX
